# Genes Changed In HDACi 4B Vs Vehicle Treated Friedreich Ataxia Carrier Blood Cells GSE30933

Organism: Homo sapiens
Source: Enrichr library HDSigDB Human 2021
Set type: gene signatures collected for Huntington's disease research
Resource: https://www.hdinhd.org/

Genes (1056):
A4GALT, ABCA3, ABCA7, ABCB1, ABHD11, ABHD8, ABLIM1, ABLIM2, ACACB, ACO2, ACOX1, ACP6, ACRBP, ACSF2, ACTRT3, ACY1, ADAMTS4, ADAMTS6, ADAMTSL5, ADAP1, ADARB1, ADCK1, ADCY4, ADGRA2, ADGRL1,
ADI1, ADK, ADM2, AFG3L2, AHDC1, AHSA1, AK3, AKAP7, AKT1S1, ALDOC, ALG1, ALG14, ALG1L2, ALG8, ALS2CL, ALYREF, AMOT, AMZ2, ANG, ANGPTL6, ANKHD1, ANKHD1-EIF4EBP3, ANKRD55, ANO8, ANXA1,
AP1B1, AP3M2, AP5S1, APEX2, APLP1, APOBR, ARAP3, ARHGAP32, ARHGEF10, ARHGEF10L, ARL4A, ARMC5, ARMC6, ARMCX2, ARMCX5-GPRASP2, ARPIN, ASAP3, ASNS, ASPRV1, ATF5, ATF7IP2, ATL1, ATL3, ATP1B2, ATP23,
ATP2A2, ATP2A3, ATP2B4, ATP5MC1, ATP6V0E2, ATP6V1E2, ATP6V1F, AVEN, AXIN2, B4GALT3, B4GALT4, BAG3, BAIAP2L1, BANF1, BCKDHA, BCL6, BCL9, BCORL1, BET1L, BEX3, BIVM, BLNK, BMERB1, BMP2K, BMP4,
BNIPL, BPNT2, BSPRY, BTK, C1QC, C1RL, CA11, CACFD1, CACNA1F, CALR, CALY, CAMK2N1, CAMLG, CAMTA1, CAPN1, CAPN11, CAPN12, CARD10, CARD9, CAVIN1, CBX2, CBX7, CCDC106, CCDC34, CCDC43,
CCDC66, CCDC81, CCL2, CCNB1IP1, CCR9, CD5, CD84, CD96, CDC42EP4, CDC50B, CDCA7L, CDCP1, CDK6, CDK9, CDKN1C, CDS1, CEP152, CEP68, CEP70, CEP85, CEP95, CERCAM, CETN2, CFP, CGN,
CHCHD3, CHD9, CHMP2A, CHST14, CKB, CLDN12, CLDN7, CLEC12A, CLEC4A, CLEC5A, CLEC7A, CLIC5, CLIP3, CLYBL, CMTM4, CNFN, CNIH1, CNN3, CNPY3, CNPY4, CNTNAP1, COA4, COL18A1, COL1A1, COL6A1,
COL6A2, COL6A3, COL9A2, COMMD1, COPRS, COQ2, COQ3, COQ7, CORO2A, CORO6, COX19, COX8A, CPAP, CPLANE2, CPLX1, CPT1C, CR2, CRIP2, CROCC, CRTAP, CSF3R, CSNK1E, CTIF, CTNNAL1, CTRC,
CUBN, CUL5, CXADR, CXCL12, CXCR1, CXCR4, CXCR6, CXXC4, CYB5D1, CYFIP2, CYP2R1, CYP4F22, DAPK2, DBN1, DBNDD1, DCHS1, DDIT4, DDT, DDTL, DENND2C, DERA, DHDH, DHRS13, DHRS4, DHRS4L1,
DHRS4L2, DHRSX, DLK2, DLL1, DLL3, DNAAF11, DNAJA4, DNAJB12, DNAJB2, DNAJC11, DNAJC12, DNAJC3, DNHD1, DNM1, DNM1L, DNM3, DNPEP, DOCK1, DOCK3, DOCK7, DOCK9, DOK4, DPH2, DPP3, DPP9,
DRC9, DROSHA, DSN1, DUS3L, DUSP14, DUSP16, DYRK3, EBNA1BP2, ECD, ECRG4, EEF1A2, EFEMP2, EFHD1, EFNA1, EFNA4, EIF2B3, EIF3C, EIF3CL, EIF4G3, ELAPOR1, ELOVL1, ELOVL4, EMC9, EML2, ENC1,
ENO2, ENPP4, EPB41L5, EPHA1, EPHB6, ERBB3, ERMAP, ERRFI1, EXOSC3, EXTL2, EZR, F12, F2RL1, F5, FADS3, FAM107B, FAM131B, FAM171A1, FAM174A, FAM181B, FAM184A, FAM216A, FAM241B, FAM91A1, FANCD2,
FANCE, FASTKD1, FBLN5, FBXL14, FBXL15, FBXL16, FBXO2, FBXO32, FBXO34, FBXO44, FBXO6, FERMT2, FERMT3, FEZ1, FEZ2, FGF11, FGF9, FGFRL1, FHL1, FILIP1L, FLNB, FLT4, FLYWCH1, FMNL2, FNDC11,
FOLR2, FOLR3, FOXA3, FOXC1, FOXD1, FOXD2, FOXO1, FOXO3, FOXO4, FOXP4, FRMD4A, FRMD6, FSD1, FUCA2, FUOM, FXYD1, FXYD2, FXYD7, FYCO1, FZD3, G6PC3, GALR2, GAMT, GARRE1, GART,
GATA3, GBE1, GCAT, GCHFR, GCSAM, GDPD3, GFI1, GFM1, GIMAP8, GIPC1, GJC2, GLS2, GMIP, GMPPB, GNA11, GNG8, GNL1, GOLGA7B, GOSR2, GPATCH2, GPATCH4, GPC2, GPHN, GPR171, GPR84,
GPRASP2, GPRIN3, GPX3, GRIN3B, GRK5, GSE1, GSPT2, GSTM3, GTF2F2, GTF2IRD1, GTF2IRD2, GTF2IRD2B, GTF3C6, GUF1, GZMA, H1-10, H1-2, H2AJ, H2AZ1, H2BC11, H2BC5, H3C13, H3C14, H3C15, H4C1,
H4C11, H4C12, H4C13, H4C14, H4C15, H4C16, H4C2, H4C3, H4C4, H4C5, H4C6, H4C8, H4C9, HABP4, HAMP, HCFC1R1, HDGF, HECTD2, HECW2, HES6, HINT3, HLCS, HOOK1, HOOK2, HOXB7,
HSD17B6, HSD17B8, HSF4, HSP90B1, HSP90B2P, HSPA2, HSPH1, HTRA1, HYOU1, ICA1, ICAM1, ICAM2, ID2, IDH2, IFT140, IL16, IL18R1, ILDR1, ING3, INPP4B, IPO13, IPO4, IQCK, IRAK1, IRF6,
IRS1, ISOC2, ISYNA1, ITFG2, ITGA3, ITGA4, ITGB1BP2, ITGB7, ITK, ITM2C, ITPA, IZUMO4, JAG2, JAKMIP3, JARID2, JSRP1, KANK3, KAT6A, KAT8, KATNAL1, KCND1, KCNH3, KCNJ5, KCNK6, KCNMA1,
KCTD21, KDELR2, KISS1R, KLF12, KLF9, KLHDC9, KLRG1, KNOP1, KRT18, KRT2, L1CAM, L2HGDH, LAIR1, LAIR2, LAMA5, LANCL2, LAPTM4B, LARP7, LAYN, LETM1, LGALS9, LGALS9B, LGALS9C, LLGL1, LMBR1L,
LOXL3, LPIN1, LRFN4, LRG1, LRRC1, LRRC20, LRRC23, LRRC56, LTBP4, LY9, LYPD3, LYRM2, LYST, LZTS1, LZTS3, MACROD1, MAGED2, MAMLD1, MAN2B2, MAOA, MAP3K6, MAP4K2, MAPRE3, MARCKSL1, MARCO,
MAST1, MBOAT7, MCCC2, MCEMP1, MCM5, MECP2, MED8, MESP1, METRN, METTL1, MEX3B, MFGE8, MGLL, MGP, MICA, MICB, MICOS13, MIIP, MLLT11, MMP11, MMRN1, MORC4, MPDU1, MPHOSPH6, MPP2,
MPZL1, MRGBP, MRPL15, MRPL24, MRPL27, MRPL54, MRPL55, MRPS35, MRPS6, MRPS7, MST1, MST1L, MT3, MTERF4, MTMR11, MTMR12, MTURN, MVB12B, MXRA7, MYADM, MYH10, MYL6B, MYO1A, MYO1C, MYO1E,
MYO5A, MYO7A, MYOM1, N4BP2L2, NAAA, NABP1, NAE1, NAGA, NANS, NCKAP1, NCR3, NDE1, NDFIP2, NDRG2, NDUFA10, NDUFA9, NDUFS1, NECTIN3, NEDD4L, NEIL1, NFE2, NFKBIB, NIPAL3, NIPSNAP1, NKD2,
NKIRAS1, NLGN2, NLN, NLRP12, NMB, NME1-NME2, NME2, NME2P1, NME4, NMNAT3, NMRK1, NOG, NOL6, NOXA1, NPAS1, NR1H3, NR2F6, NR3C1, NRAS, NRBP2, NRGN, NRIP3, NRM, NRP1, NRP2,
NRTN, NSDHL, NT5DC2, NT5M, NTN5, NTNG2, NUP62CL, NUPR1, OCEL1, ODAD3, OS9, OTUB2, OTUD5, OVGP1, P3H3, P3H4, P4HA2, PACSIN1, PAK1IP1, PAM, PARD6A, PARVB, PARVG, PATJ, PCBD1,
PCCB, PCGF2, PCNX2, PCOLCE, PCSK1N, PCSK5, PDE12, PDE5A, PDIA6, PDZD4, PDZD7, PEBP1, PELI2, PELO, PEPD, PEX10, PFKM, PFKP, PFN2, PGAP3, PGLS, PGM2L1, PHF13, PHF20, PHLDB1,
PHLPP2, PHPT1, PIAS3, PIGW, PIGX, PKN3, PLAAT3, PLAC8, PLCL2, PLEKHA4, PLEKHA5, PLEKHA8, PLEKHA8P1, PLEKHB1, PLEKHF1, PLEKHG2, PLEKHH2, PLLP, PLOD3, PLPP1, PLXDC1, PLXNB1, PMEPA1, PMP22, PNMA2,
PODXL2, POGLUT3, POLD3, POLR1C, POLR3GL, POMC, POMGNT2, POU2F1, POU4F1, PPFIA3, PPIL3, PPP1R13B, PPP1R13L, PPP1R16B, PPP2R2B, PPP4R4, PRKAA1, PRKCH, PRKCQ, PRR11, PRR7, PRRT1, PRRT2, PRRT3, PRUNE1,
PRXL2A, PRXL2C, PSRC1, PTCH1, PTH2, PTK2, PTP4A3, PTRH1, PTRHD1, PURB, PUS3, PWWP3A, QKI, QTGAL, RAB11FIP5, RAB33A, RAB37, RAB3IP, RAB5C, RAB6B, RABL2A, RABL2B, RAD51AP1, RADX, RAI2,
RALA, RALGPS1, RAP1GAP, RAP2A, RAPGEF3, RAPGEF6, RAPGEFL1, RARRES1, RASGEF1A, RASGRP3, RASSF4, RBM17, RBM28, RBM3, RBMX, RCN1, RCOR3, RDH16, RECK, REEP5, REEP6, RELL2, REM2, REXO5, RFX2,
RGS11, RGS12, RGS9, RHOBTB3, RHOC, RHOF, RIMKLB, RIMS3, RING1, RMDN1, RNASE10, RNASE2, RNASE3, RNASE4, RNF113A, RNF144A, RNF157, RNF24, RNFT2, RNH1, ROBO3, RPE, RPEL1, RPL37, RPL39L,
RPS21, RPS6KA3, RPS6KA4, RPS6KA5, RRBP1, RRP12, RRP15, RRP9, RTL6, RTN2, RTN4R, RWDD2A, SALL2, SAMD1, SAMD14, SAMD4A, SAP18, SAPCD2, SARM1, SAV1, SCAMP5, SCARB1, SCARF2, SCIMP, SCMH1,
SEC23B, SEC62, SEL1L3, SELENOM, SEMA4D, SEMA4F, SEPTIN3, SEPTIN4, SEPTIN6, SERPINE2, SERPINI1, SETD2, SETDB2, SFMBT2, SFXN4, SGCE, SGPL1, SH3BGRL2, SHISA2, SIDT2, SIGLEC1, SIGLEC24P, SIGLECL1, SIRPB1, SIRPG,
SIRT4, SLC16A11, SLC22A17, SLC25A23, SLC25A29, SLC25A37, SLC26A6, SLC27A3, SLC29A1, SLC29A2, SLC2A14, SLC2A3, SLC2A8, SLC2A9, SLC30A7, SLC35B1, SLC35D4, SLC38A7, SLC41A3, SLC43A1, SLC44A1, SLC46A1, SLC49A3, SLC5A6, SLCO4C1,
SMAD3, SMAGP, SMARCB1, SMARCD3, SMPDL3B, SNRPC, SNRPF, SNX8, SOX12, SOX4, SOX8, SP140, SP140L, SPAG4, SPAG7, SPARC, SPATS2, SPATS2L, SPCS3, SPEF2, SPEG, SPINK2, SPON1, SPRY1, SPRYD4,
SREBF1, SRM, SRPK2, SRR, SS18L1, SSBP3, SSX2IP, ST8SIA1, STAB1, STAG3, STARD10, STAT4, STING1, STK32C, STPG1, STRADA, STX1A, SUCNR1, SULF2, SUSD1, SUSD3, SUSD4, SV2A, SWT1, SYNGR1,
SYNGR3, SYT11, SYTL2, SYTL3, TAF8, TAFA1, TANGO2, TBL1X, TBL1XR1, TBL1Y, TCEA2, TCEA3, TCEAL3, TCEAL5, TCFL5, TEAD2, TENT5C, THEM6, THOC6, TIGAR, TIMM21, TIPARP, TJP3, TLCD3B, TM7SF2,
TMCO4, TMEM106C, TMEM121, TMEM145, TMEM14A, TMEM169, TMEM200A, TMEM268, TMEM44, TMEM45B, TMEM59L, TMEM71, TMEM74B, TMEM9, TMIE, TMOD1, TMUB1, TNFAIP2, TNFSF13, TNFSF4, TNFSF9, TNNT1, TOR3A, TOR4A, TPCN2,
TPST1, TPTEP2-CSNK1E, TREX2, TRIB3, TRIM46, TRIM69, TRIM7, TRIP10, TRMT1, TRNP1, TRPC1, TRPV2, TSPAN4, TSPAN7, TSPAN9, TTC39C, TTF2, TTLL1, TUBA1A, TUBB3, TUBB4A, TUBB4B, TUBG2, TUFT1, TULP4,
TUT4, TXLNB, TXNDC17, UBAC2, UBQLNL, UFC1, UFM1, UPK1A, UST, VCL, VPS29, VXN, WDCP, WDR12, WDR54, WDR90, WFS1, WNT1, WNT10B, XPC, XPNPEP2, YAF2, YIF1B, YJEFN3, YPEL1,
YPEL2, YPEL3, YPEL4, ZBTB16, ZBTB20, ZBTB21, ZBTB3, ZDHHC24, ZDHHC9, ZFP2, ZFP82, ZFP90, ZHX3, ZNF185, ZNF217, ZNF219, ZNF250, ZNF260, ZNF280D, ZNF281, ZNF346, ZNF398, ZNF518B, ZNF526, ZNF541,
ZNF580, ZNF607, ZNF775, ZNF821, ZNF827, ZSCAN2

Study: GSE30933
